Gene set: BRD-K59045095
Species: Homo sapiens
Database: Harmonizome dataset LINCS L1000 CMAP Chemical Perturbation Consensus Signatures
Set type: small molecule perturbation
Association: gene-small molecule associations by differential expression of gene following small molecule perturbation
Measurement: gene expression by L1000 assay

Increased expression (282):
DMRT1, WDR1, EIF2S3, ABCA11P, TNFAIP1, GPR35, XRCC6, TUBB2A, GADD45A, RND2, MAB21L2, NENF, ZNF669, CHST3, DNAJB5, SOCS7, ALDH7A1, NME1, RPS23, MLEC, GPR75, RPL7, LEFTY1, ZFR2, CSNK2A2,
CELP, SLC6A1, KCNIP1, NEUROD2, NOX1, DDX25, RPL7A, CNGA1, MYH11, WDR4, CATSPERG, NOCT, MBTPS1, AOC3, LLGL1, FKRP, YBX1, LY6G6D, CETP, GCGR, RPL23A, PCYOX1, AVPR1A, AKAP6, RPL41,
SYNE2, KIF2C, TNFSF15, NEUROG1, CFL1, PIWIL2, HADHB, PDE6H, MUC13, TSPY1, CBL, DIRAS3, OR10C1, CHIT1, KCNJ9, DMC1, PTPN11, ELAVL2, BFSP1, RPLP1, RPS18, ABCA8, OR10J1, TUFM, IFNA2,
ERP29, CLPB, IVNS1ABP, ITSN1, PRND, MIR9-1HG, NHLH2, CNPY3, PSMG1, GPI, EDIL3, IL36G, UNC119B, EIF5B, PLIN1, ABCA6, PURG, IMPG2, RPL31, QPCTL, FEZF2, TCP11L1, CSPG5, TNK1, LMO1,
SREK1IP1, CEPT1, IBA57, IDH3A, PIN1P1, IL17B, JPT1, HAPLN1, IQGAP1, MCC, CDX1, CHAT, RPL37A, CDX2, RBMS3, SMCP, NIPAL3, PABPC4, RAP1A, NGF, FSTL3, ZXDB, MON1B, PIP4K2B, SLC25A3,
AICDA, TAC3, PCDHGA1, MPRIP, SARDH, GRK4, FAM131B, PRKN, CDS2, OPRL1, SNRNP200, SNAI1, PPP1R14D, MELTF, TECR, CNBP, MAU2, HTR2A, RPL32, THRAP3, RPL18, HERC2P3, HP1BP3, CNGB1, HTATSF1,
CNGA3, CSDC2, PDGFB, TNNI3K, KANSL3, TAF7L, CDK9, ABCF2, GABRA3, NTSR1, SPTBN1, CSNK1G1, MACF1, CAPN5, GJB4, CTSZ, SORT1, NXPE4, RPS4X, MYH15, SLC7A6, CPA1, NAALAD2, XIAP, PMS2P4,
MGAT5, RPL13, RBBP4, IMPDH2, ATP5F1A, DDX51, CSF2, PLA2G2D, TRIM23, LPAR2, USP7, GOSR2, SMC1A, OR1F1, WFDC8, OR2H1, PNLIP, GGCX, ASTN2, ZNF79, CHGB, SEH1L, C22orf31, CAND2, CD177,
MOBP, CCRL2, GRB14, GAP43, LRPAP1, TLL2, TOM1L2, EIF4G2, P2RY2, HIGD1B, ADIPOQ, LINC00574, INSRR, TCP10L3, VDAC2, TRPV4, POLR3F, AURKC, DIS3, INSL3, PAICS, PCDH12, TBR1, NOS2, CARTPT,
CCT7, PYGB, RPS10, SGCG, KHDRBS2, ACSM5, RPS8, EPS8L3, RGS5, CTPS1, H2AZ2, KIF21B, VIL1, TMEM214, SART3, FER, SS18, STAT3, RASSF1, EEIG1, RABGAP1, ACTL7B, IL36A, RPLP2, RPL27A,
SCMH1, KLK15, ETNK2, HOXC13, THEMIS2, CKMT2, SCRG1, RASL10A, DHPS, GOT2, WNT11, GUCY2C, ACADL, HBE1, HCN2, TAS2R7, CAMK2G, YME1L1, TPH1, RPL19, FRMD8, TRIM25, PLA2G1B, ILRUN, KCNQ2,
NEFH, PRAMEF12, RSPH6A, ACTA2, MCF2, B3GAT1, TMPRSS15

Decreased expression (233):
RPS3A, RPL22, RPS15A, RPS27A, ATF5, CNDP2, ISLR, FMO1, CSF2RB, ACKR4, LRIG1, FRK, RPS21, MRPL40, DNAI4, VDAC1, FCER1A, SKP2, MLANA, TRIM48, PMEL, ZNF516, SPON2, ADAM8, JHY,
ALOX5, ING4, TUBB1, TYR, PBX1, CHIA, FBXL7, DYNC2H1, RGS9, DYNLRB1, EXPH5, EOLA2-DT, REN, TPM1, TYRP1, GPR6, JAK2, REXO2, DNAI7, KLRB1, TNFRSF25, PLGRKT, SECTM1, RASSF9, PLEKHA5,
SMO, TULP3, BCL2A1, NPAT, CEL, ZNF467, RPS6KA5, NPHP4, SMC4, AKR7A2, MOCOS, HDAC2, MINPP1, ZBTB24, CCNO, PLCB1, S100A8, PTGS1, KLRD1, LAMA1, LRRC17, TACSTD2, CASP1, HSD17B11, DRC9,
ANKRD6, IRF2, DCT, EGOT, TPSAB1, CCN4, STK25, SFRP4, CLEC4A, EGLN3, MMP1, CENPU, SAXO6, AZF1, EBNA1BP2, SCAND1, BIRC3, PMAIP1, TMEM45A, ITK, SNRPF, ITGAM, PDZK1IP1, ERMP1, EGFL6,
CBLIF, LRRC14, IGF2BP2, RASGRP1, H1-10, LGR5, TOP2A, C1QTNF3, NIT2, PRKAR2B, DDIT3, FAM111A, SLC11A2, NRTN, PRUNE1, ADGRG3, TLR3, TP53I11, RIBC2, STOML1, CFAP45, IL1R1, MCOLN3, G3BP1, KIN,
SAMM50, C1orf115, FAM20B, FGFR3, NPL, MEOX1, HBBP1, SLC25A20, CALML5, CPA3, NDE1, ABCC10, TPBG, FRAS1, PATJ, FBRS, ABI3BP, SEMA4A, MMP12, COL6A2, SQOR, RFX5, TRANK1, SULT1E1, TMEM97,
ATP4B, TYMP, CAND1, UBA7, COLEC12, CNOT2, SLC38A6, ECI1, H2AZ1, H2AX, NIBAN1, TUBAL3, P2RY14, CASP4, OSTM1, SLC24A1, TXNRD3, COL21A1, STC1, TFAP2C, SFRP1, RTP4, NMT2, COPS7A, CDC16,
XCL1, GALC, KDM5D, COX8A, THYN1, CLEC7A, TMEM268, ANKRD28, DNM3, PPM1H, SDF2L1, C1orf174, ARHGAP25, KIF13A, OPHN1, RAB32, CDK20, CXCL8, BIRC2, FMOD, ZWINT, MICU2, CCNA2, WNT2, HGSNAT,
PGAP4, TCF12, PDGFRL, RAPSN, PPP1R9A, COBL, TMEM121, SGCD, TPD52L2, GLYR1, TGFA, NALF2, GMCL1, IGF2R, SLC35D2, FAM174B, SNAPC5, SDC1, GCNT2, BOLA1, ERAP2, SMURF2, AMMECR1, SLC24A3, SYTL2,
MLH3, CTSL, RUNX3, PTPN13, PCDHGB5, NETO2, SERTAD3, PGRMC1
